Organism: Homo sapiens
Source: Harmonizome dataset NIBR DRUG-seq U2OS MoA Box Gene Expression Profiles
Set type: drug perturbation
Association: gene-drug perturbation associations by differential expression of gene following drug perturbation
Measurement: gene expression by RNA-seq

Increased expression (2):
- PGP (phosphoglycolate phosphatase)
- PPDPF (pancreatic progenitor cell differentiation and proliferation factor)

Decreased expression (2):
PGF, PPM1D

Gene set: BD-31-AE17_0.1uM
Dose=0.1uM, 1H-indol-4-ylmethanol, OPRL1 antagonist targeting OPRL1 (Novartis, 2773457)
Link: https://pubchem.ncbi.nlm.nih.gov/compound/2773457
